Organism: Homo sapiens
Source: Enrichr library LINCS L1000 Chem Pert
Set type: genes differentially expressed after treatment with a drug or compound
Resource: https://clue.io/

Up-regulated or higher (69):
- ACAA2 (acetyl-CoA acyltransferase 2)
- ADRA1A (adrenoceptor alpha 1A)
- AKAP13 (A-kinase anchoring protein 13)
- ANXA9 (annexin A9)
- AP1M2 (adaptor related protein complex 1 subunit mu 2)
- APBA1 (amyloid beta precursor protein binding family A member 1)
- ARID4B (AT-rich interaction domain 4B)
- ARIH1 (ariadne RBR E3 ubiquitin protein ligase 1)
- ATP6V1E1 (ATPase H+ transporting V1 subunit E1)
- AURKA (aurora kinase A)
- B3GALT2 (beta-1,3-galactosyltransferase 2)
- BAZ2A (bromodomain adjacent to zinc finger domain 2A)
- BMP10 (bone morphogenetic protein 10)
- C1orf35 (chromosome 1 open reading frame 35)
- CASP1 (caspase 1)
- CAV1 (caveolin 1)
- CBFA2T2 (CBFA2/RUNX1 partner transcriptional co-repressor 2)
- CCL18 (C-C motif chemokine ligand 18)
- CCNO (cyclin O)
- CHRNA4 (cholinergic receptor nicotinic alpha 4 subunit)
- CHRNG (cholinergic receptor nicotinic gamma subunit)
- CLDN15 (claudin 15)
- COPZ1 (coat protein complex I subunit zeta 1)
- CREB1 (cAMP responsive element binding protein 1)
- CYP51A1 (cytochrome P450 family 51 subfamily A member 1)
- DCAF6 (DDB1 and CUL4 associated factor 6)
- DLEC1 (DLEC1 cilia and flagella associated protein)
- DNAJC7 (DnaJ heat shock protein family (Hsp40) member C7)
- EDRF1 (erythroid differentiation regulatory factor 1)
- EIF5B (eukaryotic translation initiation factor 5B)
- EPOR (erythropoietin receptor)
- FAM234B (family with sequence similarity 234 member B)
- FOSL1 (FOS like 1, AP-1 transcription factor subunit)
- GAPDH (glyceraldehyde-3-phosphate dehydrogenase)
- GGCX (gamma-glutamyl carboxylase)
- GULP1 (GULP PTB domain containing engulfment adaptor 1)
- HEBP1 (heme binding protein 1)
- HLF (HLF transcription factor, PAR bZIP family member)
- HLTF (helicase like transcription factor)
- HNF4A (hepatocyte nuclear factor 4 alpha)
- HOXA10 (homeobox A10)
- HRH4 (histamine receptor H4)
- IL13RA1 (interleukin 13 receptor subunit alpha 1)
- KARS1 (lysyl-tRNA synthetase 1)
- KIRREL1 (kirre like nephrin family adhesion molecule 1)
- KLHL21 (kelch like family member 21)
- LAMB4 (laminin subunit beta 4)
- LGI1 (leucine rich glioma inactivated 1)
- LINC01565 (long independently transcribed non-coding RNA 1565)
- MAP2K3 (mitogen-activated protein kinase kinase 3)
- NPEPL1 (aminopeptidase like 1)
- NQO2 (N-ribosyldihydronicotinamide:quinone dehydrogenase 2)
- NTRK2 (neurotrophic receptor tyrosine kinase 2)
- NUP93 (nucleoporin 93)
- OGT (O-linked N-acetylglucosamine (GlcNAc) transferase)
- OXCT1 (3-oxoacid CoA-transferase 1)
- PKLR (pyruvate kinase L/R)
- PLEKHM1 (pleckstrin homology and RUN domain containing M1)
- PPP1R14B (protein phosphatase 1 regulatory inhibitor subunit 14B)
- PXN (paxillin)
- RALGDS (ral guanine nucleotide dissociation stimulator)
- REEP4 (receptor accessory protein 4)
- RPA1 (replication protein A1)
- SLC14A2 (solute carrier family 14 member 2)
- SLC26A1 (solute carrier family 26 member 1)
- TBX10 (T-box transcription factor 10)
- TFDP1 (transcription factor Dp-1)
- TMT1A (thiol methyltransferase 1A)
- VIPAS39 (VPS33B interacting protein, apical-basolateral polarity regulator, spe-39 homolog)

Down-regulated or lower (83):
- CALU (calumenin)
- ITGBL1 (integrin subunit beta like 1)
- PPIA (peptidylprolyl isomerase A)
- IGFBP1 (insulin like growth factor binding protein 1)
- RPAP1 (RNA polymerase II associated protein 1)
- ASCL1 (achaete-scute family bHLH transcription factor 1)
- GRM4 (glutamate metabotropic receptor 4)
- APOOL (apolipoprotein O like)
- GUF1 (GTP binding elongation factor GUF1)
- AURKA (aurora kinase A)
- BTF3P11 (basic transcription factor 3 pseudogene 11)
- PGM1 (phosphoglucomutase 1)
- ZSCAN5A (zinc finger and SCAN domain containing 5A)
- ZNF862 (zinc finger protein 862)
- CAPN3 (calpain 3)
- MYL9 (myosin light chain 9)
- CLN3 (CLN3 lysosomal/endosomal transmembrane protein, battenin)
- CCPG1 (cell cycle progression 1)
- ACOX1 (acyl-CoA oxidase 1)
- ACTB (actin beta)
- CACNB2 (calcium voltage-gated channel auxiliary subunit beta 2)
- CLOCK (clock circadian regulator)
- KRT84 (keratin 84)
- GFPT1 (glutamine--fructose-6-phosphate transaminase 1)
- GNG5 (G protein subunit gamma 5)
- PROS1 (protein S)
- GINS3 (GINS complex subunit 3)
- LSR (lipolysis stimulated lipoprotein receptor)
- HEXB (hexosaminidase subunit beta)
- HDGFL3 (HDGF like 3)
- DUSP3 (dual specificity phosphatase 3)
- CCDC144A (coiled-coil domain containing 144A)
- CALY (calcyon neuron specific vesicular protein)
- ATP6V0E1 (ATPase H+ transporting V0 subunit e1)
- CRY2 (cryptochrome circadian regulator 2)
- BLK (BLK proto-oncogene, Src family tyrosine kinase)
- CASKIN2 (CASK interacting protein 2)
- ERGIC3 (ERGIC and golgi 3)
- ABHD5 (abhydrolase domain containing 5, lysophosphatidic acid acyltransferase)
- FLJ42627 (uncharacterized LOC645644)
- DHX9 (DExH-box helicase 9)
- H4C4 (H4 clustered histone 4)
- ARMC6 (armadillo repeat containing 6)
- COCH (cochlin)
- CAPRIN1 (cell cycle associated protein 1)
- FGA (fibrinogen alpha chain)
- IGHA1 (immunoglobulin heavy constant alpha 1)
- TCF12 (transcription factor 12)
- GNAT1 (G protein subunit alpha transducin 1)
- AKTIP (AKT interacting protein)
- KCND3 (potassium voltage-gated channel subfamily D member 3)
- DDAH1 (dimethylarginine dimethylaminohydrolase 1)
- CES3 (carboxylesterase 3)
- USP6NL (USP6 N-terminal like)
- KIF13A (kinesin family member 13A)
- ZWILCH (zwilch kinetochore protein)
- ZWINT (ZW10 interacting kinetochore protein)
- PLS1 (plastin 1)
- PGGHG (protein-glucosylgalactosylhydroxylysine glucosidase)
- GPX1 (glutathione peroxidase 1)
- ATP2A3 (ATPase sarcoplasmic/endoplasmic reticulum Ca2+ transporting 3)
- DDX52 (DExD-box helicase 52)
- NRP1 (neuropilin 1)
- MISP (mitotic spindle positioning)
- TDRD3 (tudor domain containing 3)
- IL6ST (interleukin 6 cytokine family signal transducer)
- ADAMTS7 (ADAM metallopeptidase with thrombospondin type 1 motif 7)
- LBR (lamin B receptor)
- TM9SF3 (transmembrane 9 superfamily member 3)
- ALDH18A1 (aldehyde dehydrogenase 18 family member A1)
- CCL5 (C-C motif chemokine ligand 5)
- AP3S2 (adaptor related protein complex 3 subunit sigma 2)
- B3GALT1 (beta-1,3-galactosyltransferase 1)
- ZSWIM1 (zinc finger SWIM-type containing 1)
- CRTC3 (CREB regulated transcription coactivator 3)
- CTRL (chymotrypsin like)
- IGFBP2 (insulin like growth factor binding protein 2)
- METTL4 (methyltransferase 4, N6-adenosine)
- DHRS12 (dehydrogenase/reductase 12)
- NPHP4 (nephrocystin 4)
- ITGB4 (integrin subunit beta 4)
- ZXDB (zinc finger X-linked duplicated B)
- CDKN1A (cyclin dependent kinase inhibitor 1A)

Set: CPC016 A549 24H-vinblastine sulfate-10.0
